CPC006 SW620 6H-mln2238-10.0
Homo sapiens, Enrichr library LINCS L1000 Chem Pert

Set type: genes differentially expressed after treatment with a drug or compound
Resource: https://clue.io/

Up-regulated or higher (125):
- ACTG1 (actin gamma 1)
- ADCY2 (adenylate cyclase 2)
- ADH5 (alcohol dehydrogenase 5 (class III), chi polypeptide)
- ALDOB (aldolase, fructose-bisphosphate B)
- ALOX12 (arachidonate 12-lipoxygenase, 12S type)
- AMZ2 (archaelysin family metallopeptidase 2)
- ANGPTL2 (angiopoietin like 2)
- ANKRA2 (ankyrin repeat family A member 2)
- ANP32A (acidic nuclear phosphoprotein 32 family member A)
- ANXA2P1 (annexin A2 pseudogene 1)
- AP1M2 (adaptor related protein complex 1 subunit mu 2)
- AP2S1 (adaptor related protein complex 2 subunit sigma 1)
- APEH (acylaminoacyl-peptide hydrolase)
- AQP1 (aquaporin 1 (Colton blood group))
- ARHGAP28 (Rho GTPase activating protein 28)
- ASRGL1 (asparaginase and isoaspartyl peptidase 1)
- ATP6V1E1 (ATPase H+ transporting V1 subunit E1)
- AURKA (aurora kinase A)
- BAP1 (BRCA1 associated deubiquitinase 1)
- BATF (basic leucine zipper ATF-like transcription factor)
- BSPRY (B-box and SPRY domain containing)
- C11orf71 (chromosome 11 open reading frame 71)
- C1QA (complement C1q A chain)
- C3 (complement C3)
- C5 (complement C5)
- C6orf62 (chromosome 6 open reading frame 62)
- CACNG4 (calcium voltage-gated channel auxiliary subunit gamma 4)
- CACNG5 (calcium voltage-gated channel auxiliary subunit gamma 5)
- CACYBP (calcyclin binding protein)
- CALM3 (calmodulin 3)
- CARMIL1 (capping protein regulator and myosin 1 linker 1)
- CASKIN2 (CASK interacting protein 2)
- CASP1 (caspase 1)
- CCDC106 (coiled-coil domain containing 106)
- CCDC59 (coiled-coil domain containing 59)
- CCL25 (C-C motif chemokine ligand 25)
- CCR9 (C-C motif chemokine receptor 9)
- CD244 (CD244 molecule)
- CDH3 (cadherin 3)
- CDHR1 (cadherin related family member 1)
- CENPS (centromere protein S)
- CIAO3 (cytosolic iron-sulfur assembly component 3)
- CLN3 (CLN3 lysosomal/endosomal transmembrane protein, battenin)
- COL10A1 (collagen type X alpha 1 chain)
- COPZ2 (coat protein complex I subunit zeta 2)
- COQ8A (coenzyme Q8A)
- CST8 (cystatin 8)
- CTBP2 (C-terminal binding protein 2)
- CTF1 (cardiotrophin 1)
- CXCR4 (C-X-C motif chemokine receptor 4)
- CYB561 (cytochrome b561)
- CYP46A1 (cytochrome P450 family 46 subfamily A member 1)
- DDX23 (DEAD-box helicase 23)
- DECR1 (2,4-dienoyl-CoA reductase 1)
- DICER1 (dicer 1, ribonuclease III)
- DSG2 (desmoglein 2)
- DTL (denticleless E3 ubiquitin protein ligase adapter)
- DUSP1 (dual specificity phosphatase 1)
- EHD2 (EH domain containing 2)
- ELAC2 (elaC ribonuclease Z 2)
- EP300 (EP300 lysine acetyltransferase)
- EPOR (erythropoietin receptor)
- ERLIN1 (ER lipid raft associated 1)
- ESR1 (estrogen receptor 1)
- EZH2 (enhancer of zeste 2 polycomb repressive complex 2 subunit)
- FN1 (fibronectin 1)
- FNBP1 (formin binding protein 1)
- FOXC2 (forkhead box C2)
- GAPDH (glyceraldehyde-3-phosphate dehydrogenase)
- GAR1 (GAR1 ribonucleoprotein)
- GMCL1 (germ cell-less 1, spermatogenesis associated)
- GNL3L (G protein nucleolar 3 like)
- GOLGA2 (golgin A2)
- GPER1 (G protein-coupled estrogen receptor 1)
- GRID2 (glutamate ionotropic receptor delta type subunit 2)
- H3C11 (H3 clustered histone 11)
- HCG4B (HLA complex group 4B)
- HEATR1 (HEAT repeat containing 1)
- HEMK1 (HemK methyltransferase 1, mitochondrial release factors N(5)-glutamine)
- HNF4G (hepatocyte nuclear factor 4 gamma)
- HOMER2 (homer scaffold protein 2)
- HSD17B11 (hydroxysteroid 17-beta dehydrogenase 11)
- HSP90B1 (heat shock protein 90 beta family member 1)
- JPT2 (Jupiter microtubule associated homolog 2)
- KXD1 (KxDL motif containing 1)
- LAP3 (leucine aminopeptidase 3)
- MAIP1 (matrix AAA peptidase interacting protein 1)
- MELK (maternal embryonic leucine zipper kinase)
- MNAT1 (MNAT1 component of CDK activating kinase)
- MPC2 (mitochondrial pyruvate carrier 2)
- MVB12B (multivesicular body subunit 12B)
- NREP (neuronal regeneration related protein)
- NUSAP1 (nucleolar and spindle associated protein 1)
- PCDH7 (protocadherin 7)
- PHGDH (phosphoglycerate dehydrogenase)
- PKP3 (plakophilin 3)
- PLEKHH3 (pleckstrin homology, MyTH4 and FERM domain containing H3)
- PLXDC1 (plexin domain containing 1)
- POLD4 (DNA polymerase delta 4, accessory subunit)
- PRCP (prolylcarboxypeptidase)
- PSMA7 (proteasome 20S subunit alpha 7)
- PTK2B (protein tyrosine kinase 2 beta)
- PXDC1 (PX domain containing 1)
- REG1CP (regenerating family member 1 gamma, pseudogene)
- RFC2 (replication factor C subunit 2)
- SH3BP5 (SH3 domain binding protein 5)
- SLC19A4P (solute carrier family 19 member 4, pseudogene)
- SLC22A1 (solute carrier family 22 member 1)
- SLC27A3 (solute carrier family 27 member 3)
- SMC1A (structural maintenance of chromosomes 1A)
- SNCA (synuclein alpha)
- STIMATE (STIM activating enhancer)
- STX1A (syntaxin 1A)
- SYNGR3 (synaptogyrin 3)
- TAF4 (TATA-box binding protein associated factor 4)
- TCERG1 (transcription elongation regulator 1)
- TCF12 (transcription factor 12)
- TOMM70 (translocase of outer mitochondrial membrane 70)
- UBE2C (ubiquitin conjugating enzyme E2 C)
- UBQLN2 (ubiquilin 2)
- VWA7 (von Willebrand factor A domain containing 7)
- ZNF223 (zinc finger protein 223)
- ZNF821 (zinc finger protein 821)
- ZNF83 (zinc finger protein 83)
- ZZEF1 (zinc finger ZZ-type and EF-hand domain containing 1)

Down-regulated or lower (109):
- IGF1R (insulin like growth factor 1 receptor)
- KAZN (kazrin, periplakin interacting protein)
- IL16 (interleukin 16)
- HERC5 (HECT and RLD domain containing E3 ubiquitin protein ligase 5)
- OXCT1 (3-oxoacid CoA-transferase 1)
- EBP (EBP cholestenol delta-isomerase)
- HLA-DRA (major histocompatibility complex, class II, DR alpha)
- CTNND1 (catenin delta 1)
- EFHD1 (EF-hand domain family member D1)
- AFF1 (ALF transcription elongation factor 1)
- CCDC88A (coiled-coil and HOOK domain protein 88A)
- KEAP1 (kelch like ECH associated protein 1)
- TOR1AIP1 (torsin 1A interacting protein 1)
- DBF4 (DBF4-CDC7 kinase regulatory subunit)
- ZNHIT2 (zinc finger HIT-type containing 2)
- XK (X-linked Kx blood group antigen, Kell and VPS13A binding protein)
- SHC1 (SHC adaptor protein 1)
- BLOC1S1 (biogenesis of lysosomal organelles complex 1 subunit 1)
- ZNF79 (zinc finger protein 79)
- GH1 (growth hormone 1)
- CIB2 (calcium and integrin binding family member 2)
- CTSZ (cathepsin Z)
- IL12A (interleukin 12A)
- LDHC (lactate dehydrogenase C)
- DSP (desmoplakin)
- RGS9 (regulator of G protein signaling 9)
- HMGN5 (high mobility group nucleosome binding domain 5)
- ASPM (assembly factor for spindle microtubules)
- DGKE (diacylglycerol kinase epsilon)
- MTCL1 (microtubule crosslinking factor 1)
- CIZ1 (CDKN1A interacting zinc finger protein 1)
- CYP2E1 (cytochrome P450 family 2 subfamily E member 1)
- TEAD3 (TEA domain transcription factor 3)
- IPO7 (importin 7)
- BMAL1 (basic helix-loop-helix ARNT like 1)
- PTPRC (protein tyrosine phosphatase receptor type C)
- GJB3 (gap junction protein beta 3)
- HESX1 (HESX homeobox 1)
- GPRASP3 (G protein-coupled receptor associated sorting protein family member 3)
- ADCY9 (adenylate cyclase 9)
- PPP2R5D (protein phosphatase 2 regulatory subunit B'delta)
- CCDC81 (coiled-coil domain containing 81)
- ACAA2 (acetyl-CoA acyltransferase 2)
- ACAA1 (acetyl-CoA acyltransferase 1)
- ALB (albumin)
- BTF3 (basic transcription factor 3)
- TIMM22 (translocase of inner mitochondrial membrane 22)
- ALOX5 (arachidonate 5-lipoxygenase)
- KAZALD1 (Kazal type serine peptidase inhibitor domain 1)
- ABHD6 (abhydrolase domain containing 6, acylglycerol lipase)
- CALU (calumenin)
- FUBP1 (far upstream element binding protein 1)
- NTRK2 (neurotrophic receptor tyrosine kinase 2)
- NUBP2 (NUBP iron-sulfur cluster assembly factor 2, cytosolic)
- AP3S2 (adaptor related protein complex 3 subunit sigma 2)
- EDNRA (endothelin receptor type A)
- ESRRG (estrogen related receptor gamma)
- EYA2 (EYA transcriptional coactivator and phosphatase 2)
- MRPS16 (mitochondrial ribosomal protein S16)
- MCOLN1 (mucolipin TRP cation channel 1)
- ZNF787 (zinc finger protein 787)
- P4HA2 (prolyl 4-hydroxylase subunit alpha 2)
- CCN1 (cellular communication network factor 1)
- ADAMTS7 (ADAM metallopeptidase with thrombospondin type 1 motif 7)
- ATP2B3 (ATPase plasma membrane Ca2+ transporting 3)
- MMP1 (matrix metallopeptidase 1)
- DYNC1LI2 (dynein cytoplasmic 1 light intermediate chain 2)
- LBP (lipopolysaccharide binding protein)
- ADAMTS6 (ADAM metallopeptidase with thrombospondin type 1 motif 6)
- ELK4 (ETS transcription factor ELK4)
- ZNHIT6 (zinc finger HIT-type containing 6)
- GRM5 (glutamate metabotropic receptor 5)
- MRPL15 (mitochondrial ribosomal protein L15)
- ABHD5 (abhydrolase domain containing 5, lysophosphatidic acid acyltransferase)
- HUS1 (HUS1 checkpoint clamp component)
- AGXT (alanine--glyoxylate aminotransferase)
- RAB4A (RAB4A, member RAS oncogene family)
- EPOR (erythropoietin receptor)
- TM4SF1 (transmembrane 4 L six family member 1)
- TP53BP2 (tumor protein p53 binding protein 2)
- IKBKB (inhibitor of nuclear factor kappa B kinase subunit beta)
- COPB2 (coat protein complex I subunit beta 2)
- CEBPA (CCAAT enhancer binding protein alpha)
- GAPDH (glyceraldehyde-3-phosphate dehydrogenase)
- ARID3B (AT-rich interaction domain 3B)
- FEV (FEV transcription factor, ETS family member)
- IGHM (immunoglobulin heavy constant mu)
- NOSIP (nitric oxide synthase interacting protein)
- CCDC92 (coiled-coil domain containing 92)
- NRXN2 (neurexin 2)
- LRP3 (LDL receptor related protein 3)
- CD14 (CD14 molecule)
- RUVBL1 (RuvB like AAA ATPase 1)
- PSMD10 (proteasome 26S subunit, non-ATPase 10)
- ALG12 (ALG12 alpha-1,6-mannosyltransferase)
- ZNHIT3 (zinc finger HIT-type containing 3)
- NALF2 (NALCN channel auxiliary factor 2)
- TAX1BP3 (Tax1 binding protein 3)
- PRAMEF11 (PRAME family member 11)
- ANK2 (ankyrin 2)
- ARHGAP22 (Rho GTPase activating protein 22)
- BNIP1 (BCL2 interacting protein 1)
- H4C4 (H4 clustered histone 4)
- LIG3 (DNA ligase 3)
- LSR (lipolysis stimulated lipoprotein receptor)
- BLNK (B cell linker)
- ZNF783 (zinc finger protein 783)
- ALDH6A1 (aldehyde dehydrogenase 6 family member A1)
- PPP1CA (protein phosphatase 1 catalytic subunit alpha)
